# CRCGN014_HEPG2_3H:E04

Organism: Homo sapiens
Source: Harmonizome dataset Carcinogenome Chemical Perturbation Carcinogenicity Signatures
Set type: small molecule perturbation
Association: gene-small molecule perturbation associations by differential expression of gene following small molecule perturbation
Measurement: gene expression by L1000 assay

dichloroacetic-acid 41.0 um perturbation at 3 h in HEPG2 (Carcinogenome)

Increased expression (60):
CIAO3 DIPK1A NUDT9 DYRK3 ABCC5 GSTZ1 RFNG SNAP25 CORO1A CCDC85B RRS1 PTK2 SLC27A3 ETS1 ADGRE5 KIFBP SHB CYB561 PACSIN3 RAB21 PLCL1 CEBPD MEST NVL ZNF12
ITFG1 ILK GHR ROGDI CAPN1 GPER1 ARMCX1 MFAP5 NOP53 RPS5 TMEM204 NT5E PTK2B COPS4 ARL4C AHCY UBE2L6 ARMCX5-GPRASP2 INTS5 NR1H2 TRAPPC6A PTPRK ZNF362 ICE1 PPP1R16B
LPAR6 IPO13 CLN3 PLEKHO1 TRIM8 IFNAR1 PGAP6 FMNL3 BSN ECHDC3

Decreased expression (52):
- CASP7 (caspase 7)
- GOLT1B (golgi transport 1B)
- PCNA (proliferating cell nuclear antigen)
- RPS4Y1 (ribosomal protein S4 Y-linked 1)
- ZMIZ1 (zinc finger MIZ-type containing 1)
- ANKRD10 (ankyrin repeat domain 10)
- SLC35F2 (solute carrier family 35 member F2)
- TOMM34 (translocase of outer mitochondrial membrane 34)
- FGFR4 (fibroblast growth factor receptor 4)
- TBC1D31 (TBC1 domain family member 31)
- TLR4 (toll like receptor 4)
- ST6GALNAC2 (ST6 N-acetylgalactosaminide alpha-2,6-sialyltransferase 2)
- CCNB2 (cyclin B2)
- ETFB (electron transfer flavoprotein subunit beta)
- CSK (C-terminal Src kinase)
- YTHDF1 (YTH N6-methyladenosine RNA binding protein F1)
- G3BP1 (G3BP stress granule assembly factor 1)
- GLOD4 (glyoxalase domain containing 4)
- LAGE3 (L antigen family member 3)
- CMAS (cytidine monophosphate N-acetylneuraminic acid synthetase)
- DNTTIP2 (deoxynucleotidyltransferase terminal interacting protein 2)
- IBTK (inhibitor of Bruton tyrosine kinase)
- EMID1 (EMI domain containing 1)
- TCTN1 (tectonic family member 1)
- PAFAH1B3 (platelet activating factor acetylhydrolase 1b catalytic subunit 3)
- ACYP1 (acylphosphatase 1)
- TLCD3A (TLC domain containing 3A)
- BDH1 (3-hydroxybutyrate dehydrogenase 1)
- RUVBL1 (RuvB like AAA ATPase 1)
- LGMN (legumain)
- CDC123 (cell division cycle 123)
- FABP5 (fatty acid binding protein 5)
- KRT10 (keratin 10)
- SPAG4 (sperm associated antigen 4)
- CAMKMT (calmodulin-lysine N-methyltransferase)
- ALDH18A1 (aldehyde dehydrogenase 18 family member A1)
- FAM216A (family with sequence similarity 216 member A)
- RECQL (RecQ like helicase)
- VRK2 (VRK serine/threonine kinase 2)
- NEK4 (NIMA related kinase 4)
- STAMBP (STAM binding protein)
- CYBA (cytochrome b-245 alpha chain)
- NFIL3 (nuclear factor, interleukin 3 regulated)
- STN1 (STN1 subunit of CST complex)
- VAT1 (vesicle amine transport 1)
- HEATR3 (HEAT repeat containing 3)
- SNRPB (small nuclear ribonucleoprotein polypeptides B and B1)
- WDR4 (WDR4 tRNA N7-guanosine methyltransferase non-catalytic subunit)
- COL9A3 (collagen type IX alpha 3 chain)
- CD320 (CD320 molecule)
- MRPS16 (mitochondrial ribosomal protein S16)
- RALA (RAS like proto-oncogene A)
